Organism: Homo sapiens
Source: Harmonizome dataset LINCS L1000 CMAP Signatures of Differentially Expressed Genes for Small Molecules
Set type: small molecule perturbation
Association: gene-small molecule associations by differential expression of gene following small molecule perturbation
Measurement: gene expression by L1000 assay

Increased expression (42):
1060P11.3, ADAM9, AKR1B10, AKR1C1, AKR1C2, AKR1C3, ALDH1A1, ANXA1, APOD, ARHGAP29, AZGP1, BIK, CALML5, CCN2, CRIP1, CSGALNACT1, CTSD, CYP1B1, DEPP1, DNAJC6, DUSP6, ELK3, ERG, F13A1, GLRX,
ITGA6, MMP7, MVP, MYOF, NCKAP1, PDLIM5, PDZK1IP1, PERP, PSCA, RAP1GAP, SIRT3, SQOR, STXBP2, THBS1, TIMP1, TM4SF1, VNN1

Decreased expression (32):
GRWD1, CDC20, NR1H2, RPL38, TFF3, ADAM19, NREP, RPS11, NFKBIA, NUCKS1, FEZ1, DHRS2, BEX1, PTGER4, CA1, CDH1, LOXL1, LGR5, CADM1, EXOSC4, VCAM1, AKR7A2, ODC1, COX17, PRDX2,
PRC1, DLK1, CEBPA, RPL27A, CSTA, P3H2, MAL

Gene list: BRD-K79018442_KIN001-260;_HEPG2_24_h_10_um
